OPA3
Homo sapiens, Harmonizome dataset CM4AI KOLF21J CRISPRi Gene Perturbation Atlas

optic atrophy 3 (autosomal recessive, with chorea and spastic paraplegia). The mouse ortholog of this protein co-purifies with the mitochondrial inner membrane. Mutations in this gene have been shown to result in 3-methylglutaconic aciduria type III and autosomal dominant optic atrophy and cataract. Multiple transcript variants encoding different isoforms have been found for this gene. [provided by RefSeq, Oct 2009] (NCBI Entrez Gene Database, 80207)

Set type: gene perturbation
Association: gene-gene perturbation associations by differential expression of gene A following perturbation of gene B
Measurement: gene expression by RNA-seq

Increased expression (251):
KCNK9, C8orf33, SH3TC2, CHADL, GDPD4, DOK7, THPO, ARG1, LTF, CEBPE, DRD2, KCNE4, RIN1, CASQ1, PTGS1, GJA3, SRPX2, RSPH10B, TTBK1, IL22RA1, HES5, GJB3, MAP3K7CL, ATP1B1, SLC25A41,
SDR9C7, USP26, TNFSF15, UNC13C, PI16, BSND, IYD, CD19, SCGN, FOXA2, TXNDC8, CELF6, HBA1, CRX, HSPA6, S100A1, HBZ, CRYGA, LBX2, B3GNT3, BHMT2, TAS2R10, PRDM12, MRPL28, OLIG2,
SLC28A2, SPP2, COL8A1, XCL1, B3GNT8, TNFSF10, SHCBP1L, MYOM2, MYOM3, PTGFR, TRPV6, NOTUM, LCN12, HMX1, SPMAP2L, UNC93A, SPI1, RD3, OR2T8, TRIM31, BDKRB1, TSPAN1, OR51M1, OSTN, TUBA4B,
PHF24, SQOR, LASP1NB, SPMIP10, HEMK2, PNMA6F, DEFB109B, C1orf232, VXN, SPATA46, TMEM271, CFAP65, MOV10L1, VCX3B, C7, IFIT2, GDA, HDC, PRB1, ATP6V1B1, DEPDC4, OVGP1, PLVAP, LY86, ZACN,
ARL5C, ERVFRD-1, NR0B1, GJD2, PRR18, APOBEC4, MIA, IL5, CXCL16, OR51B5, CCR6, COXFA4L2, TNFRSF13B, JSRP1, MATN2, MORC1, P2RX1, PATE4, EGR3, BLID, CMTM5, KLK3, UTS2B, NTSR2, SP100,
PIP, EPO, GH2, FGF10, TEKT2, MYF6, CCL24, CYP4F22, LCN1, SLC6A13, GCOM1, CBX8, CLDN34, CCDC27, HAMP, KIF3A, C2CD4B, C2CD4A, PCDHGA2, TMEM139, CFI, GNA15, CETP, GDPD3, NPY2R,
C22orf31, PITX2, MTCH1, R3HDML, ANXA2R, BTBD16, DDX53, GJC2, OR52N5, STAP1, EPHB3, GAD1, IL18R1, PRDM1, KCNU1, IRX5, SFTA2, SPDYE11, CLCNKA, CD28, LHB, DHX29, PF4V1, TCN1, ORM2,
RAB7B, MEPE, MAGEC3, CACNG3, GRAPL, LAMB3, PSEN1, GSTO1, MEMO1, KLF11, CEP70, CAPN13, NPFFR2, MANSC1, SUCLG2, PMP2, ISLR2, RBM12B, MYB, CASZ1, AXIN2, ZNF135, CEP131, ABCC5, HSPA5,
TMEM126A, IDH1, LAMTOR1, EFCAB3, ZNF703, DERL3, TSPYL5, ROBO2, C3orf18, ISM1, PAGR1, GPC1, ARL2BP, LSM8, ZMYM3, BLTP3A, NPRL3, MYOCD, SESN2, BBS1, AHI1, BCLAF3, BIK, LMAN2, SAMD4A,
RIPOR3, PHF1, SLC25A33, VPS37B, GPS1, LFNG, SSNA1, SMOC1, MKRN2OS, ARHGAP21, ADO, RAB39B, MAD2L1BP, POGLUT3, DHX37, NAA38, CREB3L2, YPEL4, SENP3, VEGFA, SPINT2, FAM217B, SEL1L, SERAC1, SINHCAF,
ILF2

Decreased expression (118):
ACOT6, MROH6, PLB1, CYP2F1, DIAPH2, MAP3K6, HSH2D, CES2, PIGW, TERF2IP, OR2AG2, RRBP1, ACTL8, MED11, RTN2, DNAJB7, NLRP6, RPGR, AIFM2, PRLR, BRINP3, ASPG, TICAM1, CAPN14, H3-7,
EOLA1, VPS26C, RELCH, CACHD1, ALX3, MGAT4C, MAGI2, TEX261, SPAG4, GSC, CCR9, SPATA31H1, FCER2, RAG2, SLC25A14, TNS1-AS1, RUFY4, MDGA1, CAV2, PCDHGA8, B9D2, TBXA2R, MBOAT4, HOGA1, ARR3,
ETNPPL, CD247, PIH1D2, PLA2G4E, NMBR, OPA3, CTNND2, ITLN2, SLC24A4, TMEM31, CNR2, NUBP2, FAM107B, WDR6, OPN3, SDCBP, GNB5, CBY3, FAAP20, GNS, PTDSS1, B3GALT6, RNASEH2A, BTBD8, TMEM214,
SOCS3, MSH2, NCLN, DENND5B, PCDHGA6, MATN4, ZNF582, ZBTB7A, DISP2, ZNF438, LZTFL1, EDIL3, SYCE3, PCDHA5, ECEL1, SPEG, CSNK2A2, PRTN3, SLC18A2, PTGES3L, FSTL1, DCTD, PRSS27, LDB1, ZNF607,
RPS6KL1, DYNLT3, RRM2, LDLR, VWA2, LAGE3, PREX1, TP53I3, ZDHHC19, TAB3, TMEM255B, GLIS3, RNF208, PRELID2, SNAPC5, SNX1, RBMS2, PPL
